Gene list: LJP005 MCF7 24H-NVP-AEW541-0.37
Species: Homo sapiens
Database: Enrichr library LINCS L1000 Chem Pert
Set type: genes differentially expressed after treatment with a drug or compound
Resource: https://clue.io/

Up-regulated or higher (33):
FOXO4, MXI1, PLAT, APOD, EFNA1, MTSS1, TUBA1A, TNFSF10, AMACR, DDX3Y, ST6GAL1, ABAT, SOX9, ANXA4, TPP1, TOX3, IGFBP7, QPCT, TGFBI, PKIG, NDRG1, SELENOP, GDF15, CCNG2, RAB40B,
SRGN, PMEPA1, TBX3, NEDD9, EIF1AY, LIMS1, CSGALNACT1, TIAM1

Down-regulated or lower (15):
CA2 CCL5 COL5A2 EIF1AX EREG ITGAE MAGEA3 MAGEA6 MFAP5 NQO1 NRIP1 PIK3R1 S100A8 SMAD1 ZDHHC6
